Organism: Homo sapiens
Source: Harmonizome dataset LINCS L1000 CMAP CRISPR Knockout Consensus Signatures
Set type: gene perturbation
Association: gene-gene associations by differential expression of gene A following perturbation of gene B
Measurement: gene expression by L1000 assay

Increased expression (250):
TNFSF10, CA2, TM9SF3, PTK2, IFI27, KRT14, GABRP, DNAJA3, RGCC, MYOF, SFRP1, ANXA1, SCGB2A1, MX1, RGS5, IFI16, FABP4, KRT15, ABLIM1, AZGP1, OXTR, NES, HSPA1A, ALDH1A1, GAPDH,
HSPB8, KRT23, CAV2, LHFPL6, TACSTD2, PCSK5, GSTP1, IFIT3, TRIM22, BEX1, EGR2, CFH, MYBPC1, TFAP2C, NID1, JMJD6, RAB11FIP1, IFI44L, MCL1, SEC14L1, PFKFB3, RAPGEF2, CX3CL1, CDH3, CRYAB,
RBPMS, HLA-B, SIRPA, MSN, MAOB, STK17A, EMC2, GALNT6, NIBAN1, DMD, PADI2, AKAP12, HBEGF, LMO2, FGFR1, RASSF2, VWF, NTRK2, WNT5A, MMP7, ELF5, KRT13, ARFGEF1, PTPRZ1, KRT17,
ATF3, PALMD, C3, PELI1, RFTN1, PTHLH, PDE4B, SPRR3, MCAM, MGLL, CRABP2, SCGB2A2, WEE1, CARD10, GAB2, RAPGEF5, PTN, STOM, LCP1, VIM, CD40, CADM1, HLA-F, GYPC, PDZD2,
MAP3K7CL, MSLN, PSMB8, FZD6, AIM2, MPZL2, KLK10, TGFA, NR2F2, CDH5, FRY, SLPI, NCALD, BEX3, ADCY9, PCLAF, MYO1C, TCN1, RRAS2, MEIS2, GBP1, HEY1, LY6E, GAREM1, SYNM,
DRAM1, DEFB1, KRT5, GOLM1, ID4, PUF60, NOLC1, PPP1R15A, MYH10, IER2, SLC43A3, CXCL10, PLSCR1, DUSP11, RBMS1, SGK1, PIP, PXDN, ISG20, CARMIL1, TAOK3, TNS1, BST2, CAVIN3, LGALS3BP,
WWC1, ME2, PTPRN2, TLE4, NR4A1, CYP4B1, SOX9, ITGB3, BMP2, ANO1, WASF3, DUSP5, AGPS, ASAP1, PTP4A3, EMP1, HELLS, SLC2A10, PLCE1, KANK1, RBM34, CYB5R2, PRPS2, TJP2, RAB29,
CAV1, IFI44, DRC9, AQP1, DSG3, RUVBL1, IER5, TTN, SASH1, LMCD1, RRAD, RYR1, RTN1, HHEX, HECA, RSL1D1, ARHGDIB, TMEM255A, SPATS2L, DTX4, IL32, PAPSS2, AMOTL2, APOLD1, MARK1,
TSPAN3, SALL1, NDNF, CDK18, HSPA4L, TPM2, HSPA5, TRAF3IP2, A2M, SERPINB3, SERPINB4, ANXA2, PLPP2, RADX, SKA1, SLC25A32, TRIP6, ENTREP1, PSMD11, USP6NL, DEPP1, MYH2, TYMP, CLU, IL33R,
DNAJB1, SERPINB9, SOX17, CEP55, SLC22A4, GALNT7, AMPH, BTG2, PLAUR, LAMP3, CDK2, CRK, HSP90AB1, ZBED2, MET, NUDT4, ETS1, ANXA3, FOXE1, EEF1A2, UCK2, CYP2B6, TMED5, SNX11, HLA-C

Decreased expression (249):
DNMT3A, GLOD4, MAP7, PCP4, TIMM22, REG1A, GNAS, S100P, TMEM158, REG3A, COMP, P4HA1, TPSAB1, ZIC1, AKR7A2, NVL, CEL, PLA2G2A, DSP, REG1B, MAFB, RAMP1, HLA-DQA1, AGR2, UGT2B17,
CEMIP, ANKRD36, MUC2, DNAJC12, HPCAL1, RNF167, MAF, AKR1C3, STC1, PSD3, SLC38A1, TOX3, PTP4A1, ALDH3A2, STEAP1, AKR7A3, CYFIP2, FABP1, PPP3CA, SERPINI1, TREM1, TARDBP, OLFM4, SPINK4, RAPSN,
LCN2, RNASE6, HSD11B2, SERPINF1, LRRC15, PHYH, LRFN4, CCL20, CLGN, KRT20, CTSK, CCL13, ADARB1, CGGBP1, NUAK1, INSM1, LGR5, PRKACB, ASS1, DKFZP586I1420, TM7SF2, TDO2, DACH1, PCK1, CCL11,
SATB2, ODC1, FYB1, CCN5, EPHB2, TTC3, COLEC12, CLCA1, ACTR2, HP, SIDT1, NSMF, ADI1, LEFTY1, CHKB, MRPS16, TFF1, THY1, NPTX1, POSTN, PRAME, IGFBP5, SH3BGRL3, IQGAP2, FADS1,
TGFBI, WASF1, SEMA3C, CDH17, EHMT2, SST, PTMS, CSGALNACT1, EPCAM, CAPZB, SSBP3, H2BC5, TXNIP, TAX1BP3, ATP2A3, PCSK1, ARPC4, PPP4R3A, PCCA, LDHA, IGFBP1, AKR1C2, VASP, MIOS, SKAP2,
GSE1, MCOLN1, PERP, SLC37A4, TMEM106B, FAM117A, DCT, RPS27L, DACT1, SULF1, PGAM1, C2, PFKP, AOC1, BSG, ENPP1, PCDH9, MARCKSL1, PRKCB, MMP3, SELENOP, TULP4, RBL2, ACAA2, FAM162A,
NPC2, BAG6, SIKE1, GSTT1, EXPH5, PBLD, TMEM126B, NDRG1, RHOB, GPX2, ICA1, MAL, EXOSC4, COL6A3, UCP2, SIGIRR, PIK3R1, ATP5F1E, COL10A1, HNRNPL, FAM171A1, CHI3L1, PCOLCE, CRISPLD2, CDA,
SSX2IP, CALB1, PRSS3, PMEL, PFKL, NBL1, MINK1, F5, PPP1R14B, GPA33, DMBT1, MAP3K5, INTS6, NUTF2, EPB41L4B, TOPORS, BCL11B, ARSL, RELN, CD69, FKBP11, CPS1, HTRA1, CXCL13, DEGS1,
KLK1, CROCCP2, DDX6, COL5A1, NBPF10, PMP22, EPHA4, CLSTN1, SLC17A7, CXCL3, ENC1, OTUD3, CALD1, COCH, TSPAN4, DEFA4, KIDINS220, SLC39A4, NAXD, CXCL14, GSTM3, IKZF1, CCDC88A, MTARC1, DEFA5,
DPM3, FPR3, SLCO4A1, CST6, KYNU, RAB5C, SLC27A2, H1-2, AGAP1, PRPF8, EMP3, SERPINE2, SMTN, PPP3CB, PRUNE2, SEC23A, CHGB, PTK2B, PRRC2A, MGAM, RNF186, PAX6, CYB5R3, CDX1

Gene set: TBX1
T-box 1. This gene is a member of a phylogenetically conserved family of genes that share a common DNA-binding domain, the T-box. T-box genes encode transcription factors involved in the regulation of developmental processes. This gene product shares 98% amino acid sequence identity with the mouse ortholog. DiGeorge syndrome (DGS)/velocardiofacial syndrome (VCFS), a common congenital disorder characterized by neural-crest-related developmental defects, has been associated with deletions of chromosome 22q11.2, where this gene has been mapped. Studies using mouse models of DiGeorge syndrome suggest a major role for this gene in the molecular etiology of DGS/VCFS. Several alternatively spliced transcript variants encoding different isoforms have been described for this gene. [provided by RefSeq, Jul 2008] (NCBI Entrez Gene Database, 6899)
Link: https://ncbi.nlm.nih.gov/gene/6899
